Organism: Homo sapiens
Source: Enrichr library LINCS L1000 Chem Pert
Set type: genes differentially expressed after treatment with a drug or compound
Resource: https://clue.io/

Up-regulated or higher (18):
SNCA, ATXN1, PLS1, AP3S2, GRID2, DCAF11, ACO2, TBC1D31, CA14, CCDC144A, PLAAT1, ADA, CHIT1, ABI2, C5, ODAD2, CEP104, ADH5

Down-regulated or lower (26):
- ATP7A (ATPase copper transporting alpha)
- BCLAF1 (BCL2 associated transcription factor 1)
- CDK5RAP3 (CDK5 regulatory subunit associated protein 3)
- AMDHD2 (amidohydrolase domain containing 2)
- BAHCC1 (BAH domain and coiled-coil containing 1)
- NOS3 (nitric oxide synthase 3)
- CCL5 (C-C motif chemokine ligand 5)
- AQP1 (aquaporin 1 (Colton blood group))
- ARHGAP33 (Rho GTPase activating protein 33)
- EHMT1 (euchromatic histone lysine methyltransferase 1)
- AKR1B1 (aldo-keto reductase family 1 member B)
- ARHGAP35 (Rho GTPase activating protein 35)
- AGO2 (argonaute RISC catalytic component 2)
- UBE3C (ubiquitin protein ligase E3C)
- HEMK1 (HemK methyltransferase 1, mitochondrial release factors N(5)-glutamine)
- BNC2 (basonuclin zinc finger protein 2)
- SH3BP5 (SH3 domain binding protein 5)
- ESR1 (estrogen receptor 1)
- EN1 (engrailed homeobox 1)
- ABCA4 (ATP binding cassette subfamily A member 4)
- JPT2 (Jupiter microtubule associated homolog 2)
- CAPZB (capping actin protein of muscle Z-line subunit beta)
- AHCYL2 (adenosylhomocysteinase like 2)
- IFNA2 (interferon alpha 2)
- CASP3 (caspase 3)
- FAM234B (family with sequence similarity 234 member B)

Gene list: CPC017 HT29 6H-tyrphostin ag 1478-10.0
